Organism: Homo sapiens
Source: Enrichr library LINCS L1000 Chem Pert
Set type: genes differentially expressed after treatment with a drug or compound
Resource: https://clue.io/

Up-regulated or higher (9):
- AMDHD2 (amidohydrolase domain containing 2)
- BAG3 (BAG cochaperone 3)
- ISYNA1 (inositol-3-phosphate synthase 1)
- ITCH (itchy E3 ubiquitin protein ligase)
- NCK2 (NCK adaptor protein 2)
- PPP2R5B (protein phosphatase 2 regulatory subunit B'beta)
- PPP2R5C (protein phosphatase 2 regulatory subunit B'gamma)
- ZWILCH (zwilch kinetochore protein)
- ZXDC (ZXD family zinc finger C)

Down-regulated or lower (11):
BMP1, CRTC3, CRY2, POLR1HASP, ZNF839, ZNF84, ZNF93, ZNHIT1, ZNRF4, ZP2, ZRSR2

Gene list: CPC015 MCF7 6H-bupropion hydrochloride-10.0
